Gene set: CPC006 SKMEL28 6H-pnu 74654-80.0
Species: Homo sapiens
Database: Enrichr library LINCS L1000 Chem Pert
Set type: genes differentially expressed after treatment with a drug or compound
Resource: https://clue.io/

Up-regulated or higher (84):
- CCDC59 (coiled-coil domain containing 59)
- ALG12 (ALG12 alpha-1,6-mannosyltransferase)
- AAK1 (AP2 associated kinase 1)
- INF2 (inverted formin 2)
- C11orf71 (chromosome 11 open reading frame 71)
- PRR5 (proline rich 5)
- ITPR1 (inositol 1,4,5-trisphosphate receptor type 1)
- APEX1 (apurinic/apyrimidinic endodeoxyribonuclease 1)
- ZNHIT2 (zinc finger HIT-type containing 2)
- MLEC (malectin)
- ASRGL1 (asparaginase and isoaspartyl peptidase 1)
- CACNG5 (calcium voltage-gated channel auxiliary subunit gamma 5)
- EDA (ectodysplasin A)
- NOP14-AS1 (NOP14 antisense RNA 1)
- STX1A (syntaxin 1A)
- PCGF2 (polycomb group ring finger 2)
- SH3BP5 (SH3 domain binding protein 5)
- XK (X-linked Kx blood group antigen, Kell and VPS13A binding protein)
- PKP3 (plakophilin 3)
- C5 (complement C5)
- FPGS (folylpolyglutamate synthase)
- PRCP (prolylcarboxypeptidase)
- DVL1 (dishevelled segment polarity protein 1)
- IPPK (inositol-pentakisphosphate 2-kinase)
- RBM15B (RNA binding motif protein 15B)
- TBC1D1 (TBC1 domain family member 1)
- SORBS3 (sorbin and SH3 domain containing 3)
- CACNG4 (calcium voltage-gated channel auxiliary subunit gamma 4)
- EPHB2 (EPH receptor B2)
- CCL25 (C-C motif chemokine ligand 25)
- TANC2 (tetratricopeptide repeat, ankyrin repeat and coiled-coil containing 2)
- IGHM (immunoglobulin heavy constant mu)
- RAC2 (Rac family small GTPase 2)
- JUN (Jun proto-oncogene, AP-1 transcription factor subunit)
- ZNF783 (zinc finger protein 783)
- CRBN (cereblon)
- PRPSAP2 (phosphoribosyl pyrophosphate synthetase associated protein 2)
- CETN1 (centrin 1)
- HSPH1 (heat shock protein family H (Hsp110) member 1)
- EIF3K (eukaryotic translation initiation factor 3 subunit K)
- MELK (maternal embryonic leucine zipper kinase)
- BCL2L10 (BCL2 like 10)
- CPD (carboxypeptidase D)
- UBQLN2 (ubiquilin 2)
- HOMER2 (homer scaffold protein 2)
- ATXN2L (ataxin 2 like)
- INPP5B (inositol polyphosphate-5-phosphatase B)
- NOX4 (NADPH oxidase 4)
- HSPB1 (heat shock protein family B (small) member 1)
- GTF2H2B (general transcription factor IIH subunit 2B (pseudogene))
- DNTTIP2 (deoxynucleotidyltransferase terminal interacting protein 2)
- KNL1 (kinetochore scaffold 1)
- NREP (neuronal regeneration related protein)
- CDH3 (cadherin 3)
- GK2 (glycerol kinase 2)
- CCKAR (cholecystokinin A receptor)
- FBXO9 (F-box protein 9)
- PHKA1 (phosphorylase kinase regulatory subunit alpha 1)
- NR0B1 (nuclear receptor subfamily 0 group B member 1)
- ATP2C1 (ATPase secretory pathway Ca2+ transporting 1)
- HNRNPA3 (heterogeneous nuclear ribonucleoprotein A3)
- ZNHIT6 (zinc finger HIT-type containing 6)
- EIF4B (eukaryotic translation initiation factor 4B)
- ZNF79 (zinc finger protein 79)
- TAF1D (TATA-box binding protein associated factor, RNA polymerase I subunit D)
- WASHC3 (WASH complex subunit 3)
- CYP3A43 (cytochrome P450 family 3 subfamily A member 43)
- PRPF18 (pre-mRNA processing factor 18)
- NR0B2 (nuclear receptor subfamily 0 group B member 2)
- TCF7 (transcription factor 7)
- TALDO1 (transaldolase 1)
- CLN8 (CLN8 transmembrane ER and ERGIC protein)
- PPFIBP2 (PPFIB scaffold protein 2)
- SNHG20 (small nucleolar RNA host gene 20)
- IL13RA1 (interleukin 13 receptor subunit alpha 1)
- CEP76 (centrosomal protein 76)
- HSD17B11 (hydroxysteroid 17-beta dehydrogenase 11)
- SPACA9 (sperm acrosome associated 9)
- FDFT1 (farnesyl-diphosphate farnesyltransferase 1)
- ABCA6 (ATP binding cassette subfamily A member 6)
- ABCA5 (ATP binding cassette subfamily A member 5)
- CREB1 (cAMP responsive element binding protein 1)
- AGK (acylglycerol kinase)
- EIF1AX (eukaryotic translation initiation factor 1A X-linked)

Down-regulated or lower (43):
- CEP85 (centrosomal protein 85)
- ASAP3 (ArfGAP with SH3 domain, ankyrin repeat and PH domain 3)
- AKR7A2 (aldo-keto reductase family 7 member A2)
- CACNA1I (calcium voltage-gated channel subunit alpha1 I)
- KCNK7 (potassium two pore domain channel subfamily K member 7)
- KLK8 (kallikrein related peptidase 8)
- DKC1 (dyskerin pseudouridine synthase 1)
- CSF2RA (colony stimulating factor 2 receptor subunit alpha)
- ERVMER34-1 (endogenous retrovirus group MER34 member 1, envelope)
- IL1R1 (interleukin 1 receptor type 1)
- DMAC2L (distal membrane arm assembly component 2 like)
- BABAM2 (BRISC and BRCA1 A complex member 2)
- ARL2BP (ARF like GTPase 2 binding protein)
- GPR88 (G protein-coupled receptor 88)
- CD8A (CD8 subunit alpha)
- ADCY9 (adenylate cyclase 9)
- HAP1 (huntingtin associated protein 1)
- BIRC5 (baculoviral IAP repeat containing 5)
- ADAMTS7 (ADAM metallopeptidase with thrombospondin type 1 motif 7)
- TSPAN3 (tetraspanin 3)
- CCND3 (cyclin D3)
- CLEC1B (C-type lectin domain family 1 member B)
- INPP1 (inositol polyphosphate-1-phosphatase)
- DSN1 (DSN1 component of MIS12 kinetochore complex)
- CDH6 (cadherin 6)
- ATXN7L1 (ataxin 7 like 1)
- OXCT1 (3-oxoacid CoA-transferase 1)
- RNMT (RNA guanine-7 methyltransferase)
- CD86 (CD86 molecule)
- USP22 (ubiquitin specific peptidase 22)
- CCL19 (C-C motif chemokine ligand 19)
- DRD1 (dopamine receptor D1)
- STAT5B (signal transducer and activator of transcription 5B)
- PRAMEF11 (PRAME family member 11)
- ADRB3 (adrenoceptor beta 3)
- ALDOA (aldolase, fructose-bisphosphate A)
- C2CD2 (C2 calcium dependent domain containing 2)
- NGRN (neugrin, neurite outgrowth associated)
- STAT3 (signal transducer and activator of transcription 3)
- ADCK2 (aarF domain containing kinase 2)
- FBXL6 (F-box and leucine rich repeat protein 6)
- ANAPC5 (anaphase promoting complex subunit 5)
- CHIC2 (cysteine rich hydrophobic domain 2)
